Organism: Homo sapiens
Source: Harmonizome dataset GEO Signatures of Differentially Expressed Genes for Kinase Perturbations
Set type: kinase perturbation
Association: gene-kinase associations by differential expression of gene following perturbation of kinase
Measurement: gene expression by microarray

Increased expression (300):
P2RY10, PHACTR1, PTPRS, UPK1A, SLFN13, DSCAM, RECQL, FASTKD1, NFATC2IP, NFS1, PLOD1, ZBTB22, CLCC1, HEXB, CEP72, AQP7, OLIG1, WDR46, RPRD1A, IRGQ, ALKBH8, RETNLB, CELSR2, CAAP1, SUMF2,
SPRED2, EFCAB14, ITGAM, GPR12, AVIL, TRPM3, OR5B21, IFT122, CAMK1D, ARMC8, PGAP6, SMS, SOX18, MRE11, HERC4, BIN3, RIPK1, OR4D10, MSRB2, ABCD4, USF1, H1-10, RFT1, RGS2, FAM3B,
KLK3, FANCM, CACNA1B, KANSL2, PARD6G, IFT52, SPTLC3, IRAK4, KRTAP4-3, SERPINB2, ERMAP, ACBD5, CXCR3, OR6C6, SH2B3, RFX1, KRTCAP3, MAP10, KLK14, OR51B2, ZFP42, CAMK2D, POGZ, PHF14, PRDX3,
EPHA1, ZNF536, MTHFD2L, DACH2, ITPA, CDH26, ZNRF3, SPTSSA, EDAR, COXFA4L3, NCAPG2, FHIP1A, BICDL2, CBX5, SHF, PPP1R1C, TRPM8, LETM1, SLC13A3, SLC25A24, PLAAT1, AP1S3, TGFA, CCT7, KRABD3,
PBX1, TGDS, CCDC85B, PGGHG, SELENOH, C1orf174, IDO2, HIPK1, CLYBL, MTUS1, GALR2, CDC42EP3, DDB2, SEC23A, CCNB1, COL3A1, TYK2, ALDH3A1, MAP4K5, CDC20, CPA2, SLC13A5, DCAF1, SLTM, TMEM143,
TRIOBP, AGR3, RARG, PABPC1, PRDM1, GGCT, TMEM35A, ALOX15B, POLDIP3, PIWIL2, DUSP4, KCTD12, SWAP70, ZNF799, TPRG1L, PNMA2, MEX3C, CHCHD7, TASP1, CDH22, CARD10, SLAIN1, GHRHR, GPATCH3, CDC45,
ADD1, NOX1, EHHADH, CDH8, AMER2, KRT82, ZNF48, LYPLAL1, WNT9B, MINPP1, BGLAP, IL1R1, PRC1, MAPK11, DCLK2, DAAM2, HIC2, GPM6A, TTC24, MDGA2, BST1, ITGAX, A3GALT2, ADHFE1, DPM1,
RORA, KCNS3, PAICS, DBF4, ODF2, POLR1F, PDRG1, PDE3A, MYOD1, GRM8, CD96, H1-6, OR4C3, GDI2, ARID5A, CHST12, TIPE2, BMERB1, CD163, COPZ2, PIP5KL1, ZNF25, DCAF11, ZCWPW1, PLAGL1,
LRRC19, SPATA7, ROPN1L, RPS6KC1, HMMR, DSC1, P2RY2, HASPIN, SSPN, FAM171B, NMS, TEX101, ARPC1A, TMEM74, SELENOV, FAM149B1, NUFIP1, C1S, CORO2A, OLFML1, CD300A, FBXO40, TMEM102, SLC34A3, PTCD3,
TCEANC2, FLOT2, ESR2, RPH3AL, NME5, VAV2, ELAVL3, WDR35, CSHL1, DNAJC28, NPVF, CCDC180, PNPO, NFATC2, SLC7A14, PSMD2, RP1, TRPM6, KRT7, WNT10A, OR52E8, FOXJ3, MED23, UBE2S, SPG7,
GTF2B, NFE2L2, CXCR6, CDKN2C, CDCA3, UBAC1, CSPG5, C11orf16, PLPPR1, SHCBP1, USP10, KDM4D, ARAF, BCAS1, COL25A1, CHCHD2, DIPK2A, INPP4A, PNPLA2, MMD2, NPPA, IFNE, CENPI, ITPKB, KCNQ2,
PDE5A, GAPVD1, NKAPL, CD99L2, SSMEM1, NDUFA7, ZNF317, PTPN18, TBL1XR1, CLVS2, MBIP, ITM2B, FAM47E, CLEC3B, GNPTG, KCNS2, PIK3R5, CNTRL, SLC4A8, JMJD8, ANKRD44, OLR1, FAM221B, ZMYND8, AGO3

Decreased expression (300):
MINK1, CD300LD, MOXD1, SLC38A9, RXRG, ASAP1, C7orf25, MBP, OR6C65, KHNYN, IL17B, CTNND1, MAGEB1, ALG9, GFRA3, RTKN, SON, SLC26A7, GOLM2, UCK2, LRRTM3, MYOT, EYA3, LMX1A, ROBO2,
STMN4, KCNH5, MPP3, LOC100506944, ATIC, CYRIA, LIMS1, SYT10, UNKL, GRIPAP1, SPINK7, CCDC117, CCR1, CA6, OR8H2, HSPA4, DDX59, ILF3, ABCA7, TYMS, SKIL, RAB3A, ATP2B2, SIX5, SLC4A9,
OR4K2, SIRAL1, ADCK1, WDR26, RIC8B, BCL2L10, CTNNB1, PAX9, FSHB, OR8G1, ASB1, CH25H, GAREM1, VSIG1, CTSC, DPH5, KLHL28, SAXO6, ETV2, YBX3, PMS2, ST13, COX16, GSK3A, PLK1,
OPN5, B3GNT3, ACSL3, SELE, ANXA1, SPO11, KLC2, JAM3, RAD51AP1, RNF183, OR6B1, RABGGTA, EPSTI1, PRSS3, KRT79, USP39, PXDC1, PUS7, OGN, LYVE1, COPS5, RARB, TECPR2, RABGAP1L, MARCHF7,
CRMP1, CDC27, HAPLN3, DENND6A, TXNDC11, OGT, PPP1R12C, NUP37, CLCN5, JTB, OR52A1, ASIC2, MISP, KRR1, USP45, NECAP1, LDHC, OR2AG1, TSPAN6, SLC5A8, TMEM126A, COBL, AP1M2, PALM2AKAP2, PCNX3,
SLC9D1, BPIFA3, MAPKAPK5, NPY1R, MAP1B, TNNI2, PRPH2, OPA1, OGFOD1, TCF7L1, DMD, ZNF239, SOX7, TBX2, CDKN1B, KASH5, MOB3C, MYH1, VNN1, SPIC, ABCF3, NAA15, PTPN22, GNAQ, NSMCE2,
PLA2G2E, OR6A2, TRIM35, CX3CL1, SLC10A1, ALCAM, IFNGR2, GPR137B, PLPPR2, RNF220, LGSN, FGD4, DRD3, WNT16, WBP4, EPC1, ENPP7, OPN4, FBXL18, LDLRAP1, VPS16, CHRND, SRSF3, UNC13D, FOXF2,
POLR3G, BMP2K, CLDN6, ZNF397, NAPSA, NIN, ARAP1, CEP15, SVIL, DLAT, GPR149, EGLN2, PNMA3, ITSN2, CDK20, TBX22, PRKG1, CDKN2AIP, HIRIP3, SHOX2, TTLL10, CEP57, CRLS1, BACE1, OTP,
CPNE3, CNN2, CUZD1, PNN, MPO, ZNF8, CORO6, CD5, TLE6, SEC23IP, SEPSECS, TSSC4, POU2F1, CYSLTR2, LYSMD2, S100A10, PITPNM3, TFAP2D, SLC7A2, SPAG4, AMIGO3, CENPQ, CYBB, HDAC2, METTL24,
CACYBP, OSTN, PALLD, MRPL34, SPAG17, INSL5, SGO1, SPOCK1, GABRD, GRK4, PLEKHF2, PAN3, ZC3HAV1, ESR1, ZNF443, PIK3R2, MR1, ARL10, USP6NL, BRICD5, ZNF287, SMARCD1, NUP85, TFE3, SLC25A27,
GMCL1, NGB, SERTM1, ATL1, KCNH1, WDR36, ZDHHC18, ITGA3, TMEM229A, GANAB, FBLN5, NINJ2, TEAD4, HSPB2, VWA2, IGFBPL1, TPO, TRIM66, UNC5D, EMG1, ECM2, DHX57, PCDHB1, BDNF, CPT1B,
SLC25A3, MSANTD3, KLRD1, ARSG, ATP6V0A1, ADD3, INPP1, NAV2, SSBP3, ARK2N, SLC37A2, PARP2, CEP43, MFRP, RNASEL, SNED1, NUCKS1, ASPH, JMJD6, PTGS1, CLEC4C, KAT14, PHOX2A, AKNAD1, GZMM

Set: EGFR_druginhibition_83_GSE27640
Study: GSE27640
Link: http://www.ncbi.nlm.nih.gov/geo/query/acc.cgi?acc=GSE27640
